Organism: Homo sapiens
Source: Enrichr library LINCS L1000 Chem Pert
Set type: genes differentially expressed after treatment with a drug or compound
Resource: https://clue.io/

Up-regulated or higher (78):
- ACTG1 (actin gamma 1)
- ADCY2 (adenylate cyclase 2)
- ADD3 (adducin 3)
- ADH5 (alcohol dehydrogenase 5 (class III), chi polypeptide)
- AKAP13 (A-kinase anchoring protein 13)
- AKR1C2 (aldo-keto reductase family 1 member C2)
- ALDH3A2 (aldehyde dehydrogenase 3 family member A2)
- ALG12 (ALG12 alpha-1,6-mannosyltransferase)
- ANP32A (acidic nuclear phosphoprotein 32 family member A)
- AP1S1 (adaptor related protein complex 1 subunit sigma 1)
- APOE (apolipoprotein E)
- AQP1 (aquaporin 1 (Colton blood group))
- ARHGAP35 (Rho GTPase activating protein 35)
- ARRB2 (arrestin beta 2)
- ASAP2 (ArfGAP with SH3 domain, ankyrin repeat and PH domain 2)
- ASRGL1 (asparaginase and isoaspartyl peptidase 1)
- ATF1 (activating transcription factor 1)
- ATP11A (ATPase phospholipid transporting 11A)
- ATXN10 (ataxin 10)
- BTF3P11 (basic transcription factor 3 pseudogene 11)
- C2CD5 (C2 calcium dependent domain containing 5)
- CABP5 (calcium binding protein 5)
- CBLL1 (Cbl proto-oncogene like 1)
- CCL25 (C-C motif chemokine ligand 25)
- CCR9 (C-C motif chemokine receptor 9)
- CDH3 (cadherin 3)
- CDHR1 (cadherin related family member 1)
- CEP72 (centrosomal protein 72)
- CEP76 (centrosomal protein 76)
- COL8A2 (collagen type VIII alpha 2 chain)
- CPA4 (carboxypeptidase A4)
- CPD (carboxypeptidase D)
- CRY2 (cryptochrome circadian regulator 2)
- CYP2W1 (cytochrome P450 family 2 subfamily W member 1)
- DCAF10 (DDB1 and CUL4 associated factor 10)
- DNAH9 (dynein axonemal heavy chain 9)
- DNMT3L (DNA methyltransferase 3 like)
- DRD2 (dopamine receptor D2)
- DSP (desmoplakin)
- DYNC2LI1 (dynein cytoplasmic 2 light intermediate chain 1)
- EDA (ectodysplasin A)
- ELK4 (ETS transcription factor ELK4)
- EMC7 (ER membrane protein complex subunit 7)
- FBXO9 (F-box protein 9)
- FOXRED2 (FAD dependent oxidoreductase domain containing 2)
- GRID2 (glutamate ionotropic receptor delta type subunit 2)
- H3C3 (H3 clustered histone 3)
- HNRNPH3 (heterogeneous nuclear ribonucleoprotein H3)
- HSD17B11 (hydroxysteroid 17-beta dehydrogenase 11)
- HTR3A (5-hydroxytryptamine receptor 3A)
- JUN (Jun proto-oncogene, AP-1 transcription factor subunit)
- KCNN4 (potassium calcium-activated channel subfamily N member 4)
- KIF2C (kinesin family member 2C)
- LRP3 (LDL receptor related protein 3)
- MAIP1 (matrix AAA peptidase interacting protein 1)
- MLEC (malectin)
- MNAT1 (MNAT1 component of CDK activating kinase)
- NOSIP (nitric oxide synthase interacting protein)
- OR2B2 (olfactory receptor family 2 subfamily B member 2)
- PAX4 (paired box 4)
- PHKB (phosphorylase kinase regulatory subunit beta)
- PLCE1 (phospholipase C epsilon 1)
- PRY (PTPN13 like Y-linked)
- PTK2B (protein tyrosine kinase 2 beta)
- PTPRO (protein tyrosine phosphatase receptor type O)
- PWP1 (PWP1 homolog, endonuclein)
- RBM15B (RNA binding motif protein 15B)
- REX1BD (required for excision 1-B domain containing)
- RRP8 (ribosomal RNA processing 8)
- SLC27A3 (solute carrier family 27 member 3)
- SLC5A6 (solute carrier family 5 member 6)
- SNCA (synuclein alpha)
- STX1A (syntaxin 1A)
- TALDO1 (transaldolase 1)
- TANC2 (tetratricopeptide repeat, ankyrin repeat and coiled-coil containing 2)
- UBE2C (ubiquitin conjugating enzyme E2 C)
- VWA7 (von Willebrand factor A domain containing 7)
- WASHC3 (WASH complex subunit 3)

Down-regulated or lower (21):
- AHCYL2 (adenosylhomocysteinase like 2)
- AIF1 (allograft inflammatory factor 1)
- ALDOA (aldolase, fructose-bisphosphate A)
- AMPH (amphiphysin)
- API5 (apoptosis inhibitor 5)
- ARID3B (AT-rich interaction domain 3B)
- ARL1 (ARF like GTPase 1)
- ATP2B2 (ATPase plasma membrane Ca2+ transporting 2)
- CCDC40 (coiled-coil domain 40 molecular ruler complex subunit)
- CCND3 (cyclin D3)
- CDC45 (cell division cycle 45)
- CDV3 (CDV3 homolog)
- CNOT4 (CCR4-NOT transcription complex subunit 4)
- DUSP7 (dual specificity phosphatase 7)
- GLYR1 (glyoxylate reductase 1 homolog)
- HADHA (hydroxyacyl-CoA dehydrogenase trifunctional multienzyme complex subunit alpha)
- MAPKAPK2 (MAPK activated protein kinase 2)
- NTRK2 (neurotrophic receptor tyrosine kinase 2)
- OPLAH (5-oxoprolinase, ATP-hydrolysing)
- PLPP1 (phospholipid phosphatase 1)
- SPAG7 (sperm associated antigen 7)

Gene list: CPC001 PC3 24H-mammea a/ba + a/bb-10.0
